# BRD-K53414658_tivozanib_MCF7_24_h_3.33_um

Organism: Homo sapiens
Source: Harmonizome dataset LINCS L1000 CMAP Signatures of Differentially Expressed Genes for Small Molecules
Set type: small molecule perturbation
Association: gene-small molecule associations by differential expression of gene following small molecule perturbation
Measurement: gene expression by L1000 assay

Increased expression (42):
ZBTB16 HLA-DPA1 CDKN1C ADGRG2 MAGEA3 IRS2 CD24 CRISPLD2 SCGB2A2 CEACAM6 IGF2BP3 SCCPDH CLGN AMDHD2 PSAT1 S100P LAMP1 BCAT1 DUSP4 COBL IGLL1 AKAP12 VCL FABP7 HTATIP2
PTX3 UGT2B28 GALNT7 ECPAS SCGB1D2 CHAC1 PRAME 1060P11.3 TM4SF1 ZMIZ1 TRIM2 KRT7 CAV1 ERBB2 FABP5 MAGEA6 ASS1

Decreased expression (55):
ABI1, AKR7A2, ATG3, BICC1, BLNK, C7, CA12, CADM1, CFI, CLEC2B, CX3CR1, DACH1, DIPK1A, DSP, EREG, FLRT3, GTF2A2, GUCY1A1, H2BC8, H4C11, H4C3, ID1, ID2, IFITM1, IGFBP2,
IL2RB, IPO13, KIF5B, LEPR, LPAR6, LYZ, MB, MEIS2, MOXD1, PCP4, PERP, PLEK, PMM2, PPP2R5E, RAB25, RGS1, RTN1, S100A14, S100A8, SELENOP, SHB, SIRT3, SOCS2, SRP54, TBPL1,
TM9SF3, TRAPPC6A, TUSC3, YME1L1, ZNF395
